Gene set: Up-regulated Genes In Cerebellum Of Dox Treated FRDAkd Mice At 16 Wk GSE98790
Species: Mus musculus
Database: Enrichr library HDSigDB Mouse 2021
Study: GSE98790
Set type: gene signatures collected for Huntington's disease research
Resource: https://www.hdinhd.org/

Genes (17):
- Akap8 (A kinase anchor protein 8)
- Bbc3 (BCL2 binding component 3)
- Cabp2 (calcium binding protein 2)
- Chrd (chordin)
- Dpysl4 (dihydropyrimidinase-like 4)
- Ints6l (integrator complex subunit 6 like)
- Krt24 (keratin 24)
- Mapk12 (mitogen-activated protein kinase 12)
- Olfm3 (olfactomedin 3)
- Pcca (propionyl-Coenzyme A carboxylase, alpha polypeptide)
- Prom2 (prominin 2)
- Ptprr (protein tyrosine phosphatase receptor type R)
- Rbm3 (RNA binding motif (RNP1, RRM) protein 3)
- Rtel1 (regulator of telomere elongation helicase 1)
- Slc38a5 (solute carrier family 38, member 5)
- Snapc3 (small nuclear RNA activating complex, polypeptide 3)
- Tmem87a (transmembrane protein 87A)
